# LMNA (DataSet_02_175)

Organism: Homo sapiens
Source: KnockTF
Method: differential expression after knockdown or knockout of a transcription factor or cofactor; direction is not given

Most changed genes, in the source's order (500):
SNORA40, FAM41C, DDI2, IGSF22, CP, SLC6A20, TMEM229B, RAPGEF4, SERPINF2, ANTXRL, ALKAL2, ARHGEF37, VAT1L, PHEX, LOC100240735, SERPINA1, GTF2A1L, CYP3A43, ZBTB16, OR2A7, RNF112, CXorf58, DPYS, PLAAT2, OR4E2,
SPMIP5, PTGER4, EPHA4, CCNJL, TMEM212, WNT11, PIK3R5, CHRNB4, C19orf33, SLC38A3, BHLHE41, PYY2, VAX2, FGF19, SPACA3, HOXA3, FABP6, UBASH3B, TCL1B, CHGB, IL2RA, MYO7B, EYA2, COL20A1, SAMD3,
OVCH2, TMEFF1, ANXA8, CHRM3, NCF1B, TREML1, ARHGEF10L, TGFA, PLAC8, CPLX3, ZSCAN1, MUC5B, CRIP1, TNFRSF25, CFAP276, CCL3L3, LSP1, ABCG2, CELA1, SLC1A7, ATP4A, TMC1, OR4F21, TPSAB1, CPB2,
CHRNA2, LAX1, LCN12, HBB, KLK7, GARIN1B, SGSM1, CDC42EP5, MRGPRG, TRPV4, CTRB2, SYNPO2, IGFL4, CYS1, FBXO16, PRRT4, TRIM72, NKD1, DBIL5P2, CLDN10, SRPX2, DTX4, DUOXA2, SLC22A1, ZNF827,
FLVCR2, HTR3C, EVPL, SPRR3, LAMA4, CBY3, GAS2L2, TIMP2, TLL2, ENDOU, AQP7, HAP1, C11orf16, KCNG2, LOC221122, LOC100129138, USHBP1, ACP4, SLC67A1-AS, ZNF385D, CHI3L2, OR6V1, MIA, GFPT2, ZNF503,
SRL, CABP7, FGL1, APOA1, PAQR5, HK3, ZBED2, SLC35F1, NEBL, EFNB3, HES2, LAMA2, PEBP4, HBM, DNAJC5G, NPW, MOG, CD36, PPP1R1C, OTOAP1, CDK5R2, SUSD5, IL12RB1, CDA, XPNPEP2,
CRISPLD1, CPM, FBLN7, IGFBP3, PKD1L1, CC2D2B, TREML4, DIO3, KRTAP10-1, PGM1, SCN7A, MMP13, DUSP6, F2RL1, MMP10, PRSS55, C5orf47, LOC339807, NOX5, HAS1, ARHGEF4, RBP1, ACOX2, TM6SF2, TMEM171,
EPHX3, HIGD2B, CHST13, SMAD1, DNAH6, DTNB, FHIP1A, MTTP, IL34, CYP2W1, LAMA1, GRIA2, PLEKHG4B, GPRC6A, FAM110C, NPR3, SPTBN5, ZNF365, RBMS1, GAS1, CALHM6, ZNF488, SLC9A7, RGS11, TGFB2,
MEFV, WNT2, VSTM2L, IL17RD, UGT1A8, GOLGA8IP, ESYT3, SNORA84, RASD1, USP50, CALY, CCL25, SEMA3E, ENPP6, GGNBP1, MEIG1, XAGE3, PHETA2, TMEM190, COX7A1, CPN1, CDKL4, HAVCR2, PPY, ACTC1,
ARHGEF15, COX8C, GLS2, SPEM1, ZP1, ESPNL, ALX1, EPB41L4A, TNN, SLC5A11, CIMIP2B, SEMA5B, CETP, LIM2, CACNG7, TPO, CD2, PADI2, HOOK1, C3orf49, TBX20, CCBE1, SPEM2, CCDC73, CXCR3,
OVCH1, DISP3, APBB1IP, CXCR4, LDB3, HSPA2, RSPH10B2, FAM3D, IGFBP5, SMO, VEGFD, RNF222, FABP5P3, ANKK1, KLK4, RARRES1, NTN3, NPNT, PROK1, EPHA10, LPAR6, MYOF, KLK10, XCL2, LIPA,
PPP1R1B, ADAMTSL3, CALHM3, RHEX, MAP2, TREH, GDPD2, IFIT5, SCN4B, TMPRSS2, NACA4P, PLA2G4A, OTOA, CRYBB1, FGF18, ETNK2, VASH2, DPYSL4, SHBG, SCARA5, PADI4, PHOSPHO1, TRAF3IP3, SYT1, HTR4,
TTC39C, CFAP144, IFITM5, TAS2R38, AMELX, FGD3, MMEL1, CIMIP2A, GOLGA7B, SPRR2A, PROC, LGSN, CRIM1, GDPD4, GBP1, CDO1, FST, CYP27A1, SERPINA10, GC, MPZL2, PLD4, CLEC3A, KRT4, GARIN2,
ELOA3P, NLRP9, SPATA31J1, PCDHGC3, PCDHGC4, NPHP1, DCDC2, LGI2, MN1, KCND3, MYOZ1, S100A7A, ZNF829, TMEM207, PCDHA5, ACSM4, CACNA1G, F7, CBLN1, ANGPTL2, NECTIN4, SEMA3D, SLC39A2, CDYL2, PRR25,
IGSF5, TNFRSF18, A1CF, CDH26, EML1, C1QL1, SAG, ATP1A4, DNAH11, GCNT3, JAZF1, LYPD5, ADCY2, CCR9, PDGFRL, DUSP15, CES4A, KMO, ELSPBP1, A2M, MDGA2, YBX2, GABRG2, ENAH, LOC574538,
LOC653712, ALDH7A1, CFAP96, BAAT, SPATA8, FBXO15, PLXDC1, CLC, PSORS1C2, TECTA, SYT14, PPP1R3A, BTNL2, CD209, TCP11, RAB19, FUT6, EGR3, LOXL1, ADAMTS20, NIBAN3, PCSK1N, GPBAR1, SLC49A3, CFAP95,
VIPR1, ACTL6B, SYN2, PLN, GATA3, ME3, TGM4, LAMC3, ERG, CGN, NGFR, CRHR1, ASZ1, RUNX1T1, ZSCAN10, HRH1, PCBP3, FAM194C, GSDMC, MOBP, ACSM5, BAIAP2L2, APOBEC3H, LOC284648, PAQR9,
GNG4, S100A9, SLC14A1, PDE6G, GNG13, SAMD9L, LGALS4, LIMCH1, BMP7, DNAI1, IRGC, CYP2J2, IL33, DMRT1, BHMT, GLRA1, TMEM45B, GNA14, DUSP2, CAGE1, TPD52L3, KCNG3, ZIC4, GRM8, CHRM2,
B3GALT5, KRT3, ZFP28, LRRC10, FLJ45079, FOXD4L5, EVPLL, PNMA2, VENTXP1, LHX1, PLEKHG5, RIMKLA, OLFML1, FOXJ1, CDH22, PWWP3B, CLDN1, ABCA1, MFSD2A, IL7R, KRT86, FOXL1, ADIPOQ, C2CD4C, EGFL6,
TRIM10, GRM2, SYT15, KHDRBS3, KANK3, LY6G6C, RNF144B, ZNF286B, SEPTIN4, PTGR1, MAP4K1, ARHGEF5, EGOT, MDGA1, CHN2, LHB, LYPD3, SH2B2, EMILIN3, CHRNG, CYCSP52, ATP1A2, LOC283038, BARX2, SCAMP5
